# LTV1

Organism: Homo sapiens
Source: CM4AI KOLF21J CRISPRi Gene Perturbation Atlas, Harmonizome

Up-regulated genes (346):
OR2F1, CA5A, CNST, IFT22, FAM153A, SCUBE2, SAMD10, NDRG2, CFAP126, DHX57, TTLL9, FBXO40, NEURL2, TIRAP, LMO1, CIITA, TPM4, KDM2B, GPR155, C12orf60, IFIT5, DSCAML1, TOR1AIP1, PLCD4, CP,
ATAD2B, CCND3, RGL1, FAM3B, SLC46A1, C11orf16, SLC30A8, RAPSN, SLC9A9, TOR4A, GAB3, NBEA, TGFB1I1, TMEM222, NQO1, ZC3H12C, MREG, ZNF20, SLC25A14, CDC27, SLC43A2, TTLL1, TP53I3, RAD1, ZNF514,
MCOLN2, CACNA1E, SCN4B, LLGL1, ZNF528, DHX58, ERV3-1-ZNF117, NEU1, CRPPA, ADGRL4, RRAGD, MAP3K11, TNIP2, FBXL3, ESYT3, ZNF57, SLC9B2, ERVH48-1, NUP98, EPS8, IL1A, H2BC7, ZNF382, THBS1, CCHCR1,
ANKRD17, GYPC, CAPN5, EXOC3, MZB1, OMG, CCDC80, HSPB6, TREML1, RTN4RL2, FDPS, PIWIL1, PLCD1, IL32, TIPE1, IRF2BP2, FAT2, EDEM1, CLSTN3, SCX, DOCK9, LGALS1, PRKCG, SLC43A3, TMEM25,
INAFM2, TBC1D8B, ANGPTL4, CHD3, RAD50, ZNF32, MCTP2, EVC2, FEN1, MORN2, MEX3B, CELSR1, WDR17, SRSF5, PATL2, FMO3, C17orf113, TREH, QRFPR, ADSS1, SFT2D1, PRKCSH, IGHMBP2, FAM168A, RCCD1,
ZNF487, ROBO2, RPS6KB2, LIN37, IFNGR2, NCAM1, SLC25A18, POMGNT2, MAPKBP1, KIAA1217, DENND6B, CHD9NB, BRI3BP, COLEC11, MYH15, LRRC37A, ITIH4, LZIC, TADA2B, CARS2, COL13A1, CFAP100, ACHE, HELQ, PYCR3,
FLVCR1, ZBTB39, TMEM9, ZNF280B, SPDYE1, CDC42EP5, MRPL40, PBX1, GAL3ST4, RNGTT, NT5C3A, ENOPH1, CCN2, TBXAS1, LRRC26, NFATC4, NMUR2, ENTPD1, TAS2R30, IQGAP3, H3-3A, DGKG, HDAC10, SUGP1, SYCE3,
ATP7B, C5AR1, ENPP6, TSPAN17, ALK, ARSD, NCF2, MATK, SEMA4D, ADCK2, SDK2, NEK11, BEX2, BLOC1S3, SMPD1, SEPTIN6, CDH7, KLHL14, FAHD2B, DYRK3, TRAF3IP2, BRF2, ARHGAP6, SPDYE18, KCND2,
MX1, PPP1R9B, SMUG1, HYI, SLC4A1AP, FCGRT, CCK, GALNS, HRH3, RHBDL2, EAF2, TYW1, LSM8, TRMT2A, BATF3, FAM3A, DOK6, ANKRD13A, NPC1, SLC22A8, SPEF1, ARRDC1, TAP2, CACNG4, ZNF554,
RUFY3, ZNF319, MAFA, PHLPP1, TUBE1, PMP22, ZC3H12A, P3H1, PPM1L, SH2D4B, FTSJ1, MUC3A, MIGA1, SNCB, GNAZ, CIC, PTPRE, TIMM44, FLYWCH1, HSD11B2, SH3RF3, NKTR, SLC25A46, KIAA0513, CAPN11,
TEKT3, SUN2, IL20RA, ASTE1, PIGO, ZNF575, EOLA2, NUDT19, PASK, EDAR, MGAT2, TMEM151B, LASP1NB, LAMA1, UNC80, FUT4, SMAD6, VWC2, FAM91A1, ZNF570, COA7, COL5A3, PLEKHA4, ST6GALNAC4, DCAF12,
EML4, ACTR1B, CXADR, PHLDB3, PLEKHM3, PRSS27, KLHL2, ZNF394, SHISA8, PLEKHF2, COL10A1, CASP10, C1GALT1C1, PTPRU, RAB3A, SLC47A1, TAB3, PPM1J, SLC11A2, FASTK, RNF26, WDFY1, USH1C, CLCN7, KLF6,
RNF166, TMEM53, NACAD, ZNF792, PPP3CC, P2RY12, SPHK2, NPHS1, RIPOR2, THEMIS2, ZSCAN20, CASP7, LGALS3, XG, EID2B, UBTD1, CDH9, RBFOX3, EIF3J, CDH24, PACSIN2, DIO2, PCP4, CDX4, MRM1,
CD99L2, C3orf70, AOC2, ZNF613, GRM1, TSPAN19, P2RX7, RIN1, TTC14, CD59, SLC35A1, KIAA0319, MPP1, INSL3, TRIP6, TSPYL4, SLC35A5, ALG12, TAF5L, TADA3, SLC25A48
